Organism: Mus musculus (genes given as human orthologs)
Source: ChEA3 benchmark signatures
Content: genes that go up after a single transcription factor is knocked out, knocked down or overexpressed (GEO study)

Genes (411):
ABCC9, ACADL, ACADVL, ACAT1, ACTA2, ACTG1, ADGRF5, AFAP1L1, AK1, AKR1A1, ALAS2, AMD1, ANAPC5, ANKRD1, ANTXR2, ANXA5, APOBEC2, APOE, APPL2, AQP1, ARHGAP21, ARPC3, ART3, ASB11, ASB2,
ATP1A1, ATP5F1D, ATP6V1F, BAG1, BICC1, BNIP3, BRI3, BUD31, C12orf57, CALM1, CALR, CAPNS1, CASQ2, CAV1, CAVIN2, CCN2, CCT2, CD81, CD93, CISH, CLU, CLUH, CMYA5, COL1A1, COL1A2,
COL3A1, COL4A1, COL4A2, COL4A5, COL5A2, COL6A1, COL6A2, COL6A3, COPA, COX14, COX7C, CPE, CRIP1, CRIP2, CRYBG3, CS, CSRP2, CST3, CSTF2T, CTBP1, CTNNA1, CTNNB1, DAG1, DBI, DCN,
DCTN6, DDIT4, DDX17, DDX3Y, DENND5A, DHRS11, DHRS7C, DNAJC15, DNAJC7, DNAJC8, DRAP1, DSTN, DYNC1H1, DYNLRB1, ECH1, ECI1, ECI2, EEF1A1, EEF2, EHMT1, EIF1, EIF3C, EIF3D, EIF3F, EIF3K,
EIF5A, ELN, ELOB, EMG1, EPAS1, ERRFI1, ESAM, ETFB, FABP4, FABP5, FAM120A, FAM174B, FDX1, FERMT2, FHL2, FKBP1A, FKBP3, FLNB, FRMD5, FSTL1, GATA6, GHITM, GLRX5, GNB2, GOT1,
GPIHBP1, GPS1, GPX3, GRB14, GSTP1, GTF2A2, GYG1, H19, H2AZ1, H3-3A, H3-3B, HACD1, HADHA, HAMP, HDLBP, HERPUD1, HHATL, HIGD2A, HINT1, HK2, HPRT1, HSP90AB1, HSP90B1, HSPA5, HSPD1,
IDH2, IDH3B, IDH3G, IFITM3, IGF2, IGFBP5, IMMP1L, IRS1, ITGA7, KCNA5, KLF15, KLF2, KLF9, KLHDC3, KPNA2, LAMA2, LAMP1, LAMP2, LARP4B, LCLAT1, LDB3, LGALS3, LIMD1, LIMS2, LSM7,
LTBP4, MAP1LC3A, MAP1LC3B, MAP7D1, MAPKAPK2, MAPRE1, MAT2A, MBNL1, MCL1, MCRIP2, MCRS1, MEF2A, MGP, MINDY2, MKNK2, MLF1, MLF2, MMADHC, MMP2, MORF4L1, MORF4L2, MPI, MRFAP1, MRPL12, MRPL22,
MRPS6, MSRB3, MYADM, MYBPHL, MYH6, MYL3, MYL6, MYL9, MYLK3, MYO18A, MYOM1, MYOM2, MYOZ2, MYZAP, NAA20, NACA, NAP1L4, NCKAP1, NDUFA10, NDUFA13, NDUFA2, NDUFA7, NDUFB7, NDUFB8, NDUFS1,
NDUFS3, NDUFS5, NDUFS6, NDUFV1, NEAT1, NEBL, NEDD4, NEXN, NFIX, NFKBIA, NME2, NNT, NOCT, NSFL1C, NUDT3, OAT, OAZ1, OBSCN, OGDH, OSBP, P4HB, PABPC1, PALLD, PCBP1, PCNA,
PDE4DIP, PDGFRB, PDK2, PEBP1, PFKM, PGK1, PHF5A, PHPT1, PICALM, PIGQ, PKM, PLAGL1, PLEKHF1, PLIN4, PLPP3, PMP22, PNP, POPDC2, POSTN, PPARGC1A, PPIA, PPIB, PPIC, PPP1CA, PPP1CC,
PPP1R14C, PPP2R1A, PPP2R3A, PRKAR1A, PRPF8, PSAP, PSMA2, PSMA7, PSMB6, PSMC3, PSMC5, PSMD12, PSMD8, PSME4, PTP4A2, PTP4A3, PTPMT1, PXDN, PYGB, RAB6A, RAB7A, RABGGTB, RAC1, RACK1, RAMP2,
RAPH1, RBM20, RBM38, RBMS1, REEP5, RGCC, RHEB, RHOB, RHOBTB1, RHOJ, RHOQ, RNASE4, RPA1, RPL10, RPL10A, RPL18A, RPL21, RPL22L1, RPL27A, RPL3, RPL35A, RPL36AL, RPL37A, RPL4, RPL6,
RPL7A, RPL8, RPLP0, RPLP1, RPLP2, RPS10, RPS14, RPS18, RPS26, RPS5, RPS7, RPS9, RSRP1, RTN2, RXRB, RYR2, S100A11, SAMM50, SAR1B, SARAF, SCARB2, SCGB1A1, SDHC, SEC31A, SERPINH1,
SF3B1, SFR1, SGK1, SH3BGR, SLC25A39, SLC35F5, SLN, SMAD4, SNRK, SNRPB, SNRPD2, SOX18, SPARC, SPARCL1, SPCS1, SPTAN1, SPTBN1, SQSTM1, SRL, SSH2, SSPN, SSR3, STRN3, STT3B, SUCLG1,
SULT1A1, SUMO2, SVIL, SYNGR2, SYNPO2L, TACC2, TALDO1, TCP11L2, TIMM17A, TIMM23, TMEM126A, TMEM182, TMEM50B, TMEM65, TMOD1, TMSB4X, TMX1, TNS1, TPM4, TRIM28, TSC22D1, TSPAN3, UBAC1, UBE2A, UBXN2A,
UFC1, UNC45B, UQCRFS1, USP2, VBP1, VCL, VCP, VIM, YBX1, YWHAE, ZBTB20

Experiment: PITX2 KO MOUSE GSE50399 CREEDSID GENE 3058 UP
